Gene set: harman-4584
Species: Homo sapiens
Database: Harmonizome dataset CMAP Signatures of Differentially Expressed Genes for Small Molecules
Set type: small molecule perturbation
Association: gene-small molecule associations by differential expression of gene following small molecule perturbation
Measurement: gene expression by microarray

Increased expression (100):
- TSFM (Ts translation elongation factor, mitochondrial)
- TAB1 (TGF-beta activated kinase 1 (MAP3K7) binding protein 1)
- STRN (striatin)
- SLC16A3 (solute carrier family 16 member 3)
- SLIT1 (slit guidance ligand 1)
- ELOVL5 (ELOVL fatty acid elongase 5)
- H2AC15 (H2A clustered histone 15)
- ASTN2 (astrotactin 2)
- GRK5 (G protein-coupled receptor kinase 5)
- SIRT4 (sirtuin 4)
- PRAMEF11 (PRAME family member 11)
- SMAD6 (SMAD family member 6)
- PDE4DIP (phosphodiesterase 4D interacting protein)
- STS (steroid sulfatase)
- NEK9 (NIMA related kinase 9)
- JHY (junctional cadherin complex regulator)
- SPON1 (spondin 1)
- TTLL1 (TTL family tubulin polyglutamylase complex subunit L1)
- SMG6 (SMG6 nonsense mediated mRNA decay factor)
- PHOX2A (paired like homeobox 2A)
- MDM2 (MDM2 proto-oncogene)
- CIB2 (calcium and integrin binding family member 2)
- MAPK8IP1 (mitogen-activated protein kinase 8 interacting protein 1)
- TP53I11 (tumor protein p53 inducible protein 11)
- KIAA0040 (KIAA0040)
- LRRK1 (leucine rich repeat kinase 1)
- NNMT (nicotinamide N-methyltransferase)
- POU5F1B (POU class 5 homeobox 1B)
- MKRN3 (makorin ring finger protein 3)
- RASA3 (RAS p21 protein activator 3)
- TRAF3IP3 (TRAF3 interacting protein 3)
- VWA5A (von Willebrand factor A domain containing 5A)
- ZSCAN32 (zinc finger and SCAN domain containing 32)
- CREM (cAMP responsive element modulator)
- PTGER1 (prostaglandin E receptor 1)
- DPF1 (double PHD fingers 1)
- TBX6 (T-box transcription factor 6)
- RIMS2 (regulating synaptic membrane exocytosis 2)
- MAST2 (microtubule associated serine/threonine kinase 2)
- SPRED2 (sprouty related EVH1 domain containing 2)
- RASAL2 (RAS protein activator like 2)
- PRELP (proline and arginine rich end leucine rich repeat protein)
- ACSS3 (acyl-CoA synthetase short chain family member 3)
- OR1D2 (olfactory receptor family 1 subfamily D member 2)
- CBL (Cbl proto-oncogene)
- BCAS1 (brain enriched myelin associated protein 1)
- PRKAR1B (protein kinase cAMP-dependent type I regulatory subunit beta)
- PDCD4 (programmed cell death 4)
- ARHGEF26 (Rho guanine nucleotide exchange factor 26)
- MRPL41 (mitochondrial ribosomal protein L41)
- PRB4 (proline rich protein BstNI subfamily 4)
- DPYSL4 (dihydropyrimidinase like 4)
- ING2 (inhibitor of growth family member 2)
- PVT1 (Pvt1 oncogene)
- CAV2 (caveolin 2)
- ERGIC3 (ERGIC and golgi 3)
- RAB3D (RAB3D, member RAS oncogene family)
- APC (APC regulator of Wnt signaling pathway)
- FN1 (fibronectin 1)
- TBC1D1 (TBC1 domain family member 1)
- EYA3 (EYA transcriptional coactivator and phosphatase 3)
- KLF4 (KLF transcription factor 4)
- IL1RAPL1 (interleukin 1 receptor accessory protein like 1)
- GAB1 (GRB2 associated binding protein 1)
- PPP4R3A (protein phosphatase 4 regulatory subunit 3A)
- ARHGAP28 (Rho GTPase activating protein 28)
- SNX13 (sorting nexin 13)
- SNCA (synuclein alpha)
- TMPRSS15 (transmembrane serine protease 15)
- CNGB3 (cyclic nucleotide gated channel subunit beta 3)
- AGFG2 (ArfGAP with FG repeats 2)
- PLA2G6 (phospholipase A2 group VI)
- CNGA1 (cyclic nucleotide gated channel subunit alpha 1)
- SLC35D1 (solute carrier family 35 member D1)
- RABGAP1L (RAB GTPase activating protein 1 like)
- TBC1D8 (TBC1 domain family member 8)
- OPRL1 (opioid related nociceptin receptor 1)
- VCAN (versican)
- SPINK1 (serine peptidase inhibitor Kazal type 1)
- QTGAL (queuosine-tRNA galactosyltransferase)
- MYOZ3 (myozenin 3)
- NRP2 (neuropilin 2)
- XPNPEP1 (X-prolyl aminopeptidase 1)
- PTGER4 (prostaglandin E receptor 4)
- NOVA2 (NOVA alternative splicing regulator 2)
- COL5A1 (collagen type V alpha 1 chain)
- SARM1 (sterile alpha and TIR motif containing 1)
- ACRV1 (acrosomal vesicle protein 1)
- ABCB9 (ATP binding cassette subfamily B member 9)
- DRC3 (dynein regulatory complex subunit 3)
- ST6GAL1 (ST6 beta-galactoside alpha-2,6-sialyltransferase 1)
- TSPAN9 (tetraspanin 9)
- HAAO (3-hydroxyanthranilate 3,4-dioxygenase)
- SULF1 (sulfatase 1)
- DCN (decorin)
- PSORS1C1 (psoriasis susceptibility 1 candidate 1)
- DNAAF1 (dynein axonemal assembly factor 1)
- CRHR2 (corticotropin releasing hormone receptor 2)
- HOXC5 (homeobox C5)
- WFDC2 (WAP four-disulfide core domain 2)

Decreased expression (95):
- FUZ (fuzzy planar cell polarity protein)
- ORAI3 (ORAI calcium release-activated calcium modulator 3)
- MBL1P (mannose binding lectin 1, pseudogene)
- RIGI (RNA sensor RIG-I)
- DENND2D (DENN domain containing 2D)
- CHST8 (carbohydrate sulfotransferase 8)
- GTF2A1 (general transcription factor IIA subunit 1)
- ELSPBP1 (epididymal sperm binding protein 1)
- MDFI (MyoD family inhibitor)
- ZNF747 (zinc finger protein 747)
- SH3GL2 (SH3 domain containing GRB2 like 2, endophilin A1)
- CXCL3 (C-X-C motif chemokine ligand 3)
- ZNF623 (zinc finger protein 623)
- IL7 (interleukin 7)
- TRPV6 (transient receptor potential cation channel subfamily V member 6)
- GRTP1 (growth hormone regulated TBC protein 1)
- FBXL2 (F-box and leucine rich repeat protein 2)
- LHX6 (LIM homeobox 6)
- RUSC2 (RUN and SH3 domain containing 2)
- SPTBN2 (spectrin beta, non-erythrocytic 2)
- NACA2 (nascent polypeptide associated complex subunit alpha 2)
- BTBD8 (BTB domain containing 8)
- ZNF671 (zinc finger protein 671)
- DDX51 (DEAD-box helicase 51)
- LMCD1 (LIM and cysteine rich domains 1)
- PROX1 (prospero homeobox 1)
- LOC730101 (uncharacterized LOC730101)
- RAB36 (RAB36, member RAS oncogene family)
- FBXO31 (F-box protein 31)
- DRC4 (dynein regulatory complex subunit 4)
- KRT86 (keratin 86)
- NINJ1 (ninjurin 1)
- PKD1L1-AS1 (PKD1L1 antisense RNA 1)
- OSMR (oncostatin M receptor)
- ZC3H12A (zinc finger CCCH-type containing 12A)
- SCUBE3 (signal peptide, CUB domain and EGF like domain containing 3)
- RAB3A (RAB3A, member RAS oncogene family)
- ADCY7 (adenylate cyclase 7)
- FBXL7 (F-box and leucine rich repeat protein 7)
- ELAVL3 (ELAV like RNA binding protein 3)
- CRYBA2 (crystallin beta A2)
- ANKFY1 (ankyrin repeat and FYVE domain containing 1)
- IFT54 (intraflagellar transport 54)
- SULT1B1 (sulfotransferase family 1B member 1)
- PARD6A (par-6 family cell polarity regulator alpha)
- MVP (major vault protein)
- PLEKHF1 (pleckstrin homology and FYVE domain containing 1)
- CASZ1 (castor zinc finger 1)
- NID2 (nidogen 2)
- TBXAS1 (thromboxane A synthase 1)
- PRELID3A (PRELI domain containing 3A)
- F3 (coagulation factor III, tissue factor)
- LMNB1 (lamin B1)
- MEGF8 (multiple EGF like domains 8)
- SYNGR3 (synaptogyrin 3)
- SMPDL3A (sphingomyelin phosphodiesterase acid like 3A)
- TRAF2 (TNF receptor associated factor 2)
- PAIP2B (poly(A) binding protein interacting protein 2B)
- MLYCD (malonyl-CoA decarboxylase)
- ZNF37BP (zinc finger protein 37B, pseudogene)
- PXMP4 (peroxisomal membrane protein 4)
- PID1 (phosphotyrosine interaction domain containing 1)
- ZNF343 (zinc finger protein 343)
- HNRNPA3P1 (heterogeneous nuclear ribonucleoprotein A3 pseudogene 1)
- PDLIM2 (PDZ and LIM domain 2)
- DHX35 (DEAH-box helicase 35)
- ZNF768 (zinc finger protein 768)
- ATAD5 (ATPase family AAA domain containing 5)
- TNS2 (tensin 2)
- MOB3B (MOB kinase activator 3B)
- FKBP1B (FKBP prolyl isomerase 1B)
- CDK5RAP2 (CDK5 regulatory subunit associated protein 2)
- SLC68A1 (solute carrier family 68 member 1)
- GMEB1 (glucocorticoid modulatory element binding protein 1)
- CYP27A1 (cytochrome P450 family 27 subfamily A member 1)
- LMTK1 (lemur tail kinase 1)
- NOCT (nocturnin)
- GPRIN2 (G protein regulated inducer of neurite outgrowth 2)
- PGPEP1 (pyroglutamyl-peptidase I)
- NABP1 (nucleic acid binding protein 1)
- CES3 (carboxylesterase 3)
- RIN1 (Ras and Rab interactor 1)
- MON1B (MON1 vesicular trafficking associated B)
- HYAL3 (hyaluronidase 3)
- SAMSN1 (SAM domain, SH3 domain and nuclear localization signals 1)
- FKBP10 (FKBP prolyl isomerase 10)
- PRR7 (proline rich 7, synaptic)
- PLCG2 (phospholipase C gamma 2)
- PLA2G15 (phospholipase A2 group XV)
- ANKRD40 (ankyrin repeat domain 40)
- SAMD9 (sterile alpha motif domain containing 9)
- COL21A1 (collagen type XXI alpha 1 chain)
- CNTLN (centlein)
- ACKR3 (atypical chemokine receptor 3)
- ADGRB2 (adhesion G protein-coupled receptor B2)
